# BRD-K46373671_-666_MCF7_6.0_h_10.0_um

Organism: Homo sapiens
Source: Harmonizome dataset LINCS L1000 CMAP Signatures of Differentially Expressed Genes for Small Molecules
Set type: small molecule perturbation
Association: gene-small molecule associations by differential expression of gene following small molecule perturbation
Measurement: gene expression by L1000 assay

Increased expression (74):
PLIN2, FCGBP, ISYNA1, HSPA8, CCND2, PDCD4, TRIM2, MCAM, HOXB2, PRAME, CDK12, CD52, MMP11, SFRP4, SLC2A5, CFB, QPCT, MKNK1, DDIT4, PEG10, DEPP1, S100P, 1060P11.3, MEIS2, LEF1,
ADD3, LASP1, ID3, RFX5, ADM, ROBO1, GRIA2, SCGB2A1, SLC35E2B, CLEC2B, SERPINA1, LXN, PTGIS, SOD2, SST, MDK, MTSS1, CEP57, MPPED2, IER3, PTCH1, BLNK, MMD, TNFAIP3, GDF15,
PECAM1, TFF3, ECM1, UGT2B17, MLLT11, PDGFRA, CRIP1, NT5E, SCNN1A, ESR1, LAPTM5, PRAF2, BEX1, HSPA6, SPON1, CRABP2, UCP2, SORBS1, AEBP1, ABCG2, SAT1, PCGF2, PCK1, ALDH1A2

Decreased expression (39):
- TSPYL5 (TSPY like 5)
- CD36 (CD36 molecule (CD36 blood group))
- IGL (immunoglobulin lambda locus)
- TFAP2B (transcription factor AP-2 beta)
- RRP12 (ribosomal RNA processing 12 homolog)
- DPT (dermatopontin)
- KDM5D (lysine demethylase 5D)
- DDX3Y (DEAD-box helicase 3 Y-linked)
- RPS4Y1 (ribosomal protein S4 Y-linked 1)
- COL5A2 (collagen type V alpha 2 chain)
- PMM2 (phosphomannomutase 2)
- CHSY1 (chondroitin sulfate synthase 1)
- THBS1 (thrombospondin 1)
- POSTN (periostin)
- CHN1 (chimerin 1)
- IGKV4-1 (immunoglobulin kappa variable 4-1)
- IL1R2 (interleukin 1 receptor type 2)
- MAGEA3 (MAGE family member A3)
- TNFRSF12A (TNF receptor superfamily member 12A)
- RRS1 (regulator of ribosome synthesis 1)
- GRWD1 (glutamate rich WD repeat containing 1)
- MAGEA6 (MAGE family member A6)
- DAPK1 (death associated protein kinase 1)
- CNPY3 (canopy FGF signaling regulator 3)
- CST3 (cystatin C)
- KRT7 (keratin 7)
- CALM1 (calmodulin 1)
- CXCL13 (C-X-C motif chemokine ligand 13)
- IRS2 (insulin receptor substrate 2)
- PDGFA (platelet derived growth factor subunit A)
- GFOD1 (Gfo/Idh/MocA-like oxidoreductase domain containing 1)
- UBR7 (ubiquitin protein ligase E3 component n-recognin 7)
- LAMP3 (lysosome associated membrane protein 3)
- TAGLN (transgelin)
- PPIF (peptidylprolyl isomerase F)
- GLS (glutaminase)
- TPM4 (tropomyosin 4)
- CLU (clusterin)
- EIF1AY (eukaryotic translation initiation factor 1A Y-linked)
